# SOX10

Organism: Homo sapiens
Source: Harmonizome dataset CM4AI KOLF21J CRISPRi Gene Perturbation Atlas
Set type: gene perturbation
Association: gene-gene perturbation associations by differential expression of gene A following perturbation of gene B
Measurement: gene expression by RNA-seq

SRY (sex determining region Y)-box 10. This gene encodes a member of the SOX (SRY-related HMG-box) family of transcription factors involved in the regulation of embryonic development and in the determination of the cell fate. The encoded protein may act as a transcriptional activator after forming a protein complex with other proteins. This protein acts as a nucleocytoplasmic shuttle protein and is important for neural crest and peripheral nervous system development. Mutations in this gene are associated with Waardenburg-Shah and Waardenburg-Hirschsprung disease. [provided by RefSeq, Jul 2008] (NCBI Entrez Gene Database, 6663)

Increased expression (218):
TMPRSS11E, APLN, UCP3, PAX5, LYVE1, SULT1A2, C19orf67, HCRTR2, OTUD6A, GRXCR2, CAPNS2, ADRB2, FOLR1, PDE6A, GRHL2, SCG2, DUXB, IGFL2, MC4R, TRIM15, TRPV5, SFTPB, PTGER2, DIO3, BMP5,
HLA-DPA1, GSTT2, TPPP, ITIH6, CNDP1, FGF7, B3GNT7, B3GNT8, NPIPA8, CACNG1, TMEM71, RGPD3, PARP16, SLC28A3, ZNF324B, OC90, SHE, FAM161B, CIMIP2B, PTH1R, GBP4, SOHLH1, ALX3, SPI1, SPRR2A,
FMO2, RSPH4A, PNMA8B, TMEM275, CCN5, WASL-DT, LIPT2-AS1, REELD1, H3-7, MINDY4B, GSG1L2, NFILZ, CCDC198, DOK2, PCP4L1, ZNF705D, CD79A, LRTM3, CHRD, TEX101, MAGEB2, CLDN9, CCDC17, SCRG1, LDHAL6B,
C10orf67, GGACT, MYO18B, BARX2, MS4A13, ATP2B3, S100G, SPDYC, PIWIL1, SLAMF6, LIPC, WAS, TMIGD3, SLC6A17, GOLGA6C, TIGD3, ARR3, HSD17B13, OXGR1, PRTN3, APOH, SERPIND1, ZMYND10, SCGB1A1, KAZALD1,
IER5L, MAPK11, SHOX, SPINK9, ATG5, CFP, LRRC24, GCNT3, GOLGA8K, IL25, PLA2G2C, C11orf42, CAPSL, OR8B3, TMEM31, ITGB2, IL9R, KLK4, RGCC, CLEC4G, TBC1D26, NUTM2D, GRAP2, MST1, POTEA,
CLEC2A, IRX3, ICAM4, CD101, ASCL2, AOC1, CD8A, OR14A16, ITPKA, A1CF, SLITRK1, PITX3, RBP4, SOST, SCN3A, LRRC31, PPP1R9B, DCAF8L2, CMPK2, SEMA4F, ERVV-2, OBSL1, GPR160, DNAI1, DPF2,
ASCC1, MIXL1, MXD3, DDX5, STPG2, STAC2, SLU7, LTA4H, WDR35, PROC, PDCD2L, TMEM258, RAMP3, SH2D6, CHL1, PRDM6, THAP7, YBEY, SMAD7, OR2B6, PODNL1, ABHD17B, ALMS1, RTL6, C6orf163,
GAS1, PCDHGB7, MUSTN1, CCDC81, INHBA, RPS9, STXBP3, MMP3, PRUNE2, HNRNPC, DDB2, PTBP2, CACHD1, SMARCD1, CDHR3, DCLRE1C, CEP41, HELQ, RBM4B, MRPL54, AATF, SPOP, LIPG, EIF2D, FAM124B,
IFT20, KIF7, GNA13, ARMC7, XPNPEP1, H2AC14, LRRC45, PKD2L2, PPID, GOLGA4, WNT2B, STAT5B, PURG, TRHR, ZNF250, LARS2, PRPF6, ZNF891

Decreased expression (97):
TRIL, PLA2G10, C1orf87, ZNF878, DRC10, CAGE1, PACC1, RAPSN, ATP9A, RHBDL2, PMP2, PPP1R3C, TSSK6, NECAB2, AKAP14, LRRTM2, ZBED6, PADI3, BTK, CAPN9, SPHK1, RSPO1, CCNE1, RASGRP3, OR2A7,
EFNB1, RIPK4, PNLIPRP2, UPK1B, CTSS, HSPB6, LMNTD2, PDE1B, CDH10, TSLP, CGREF1, DNASE1, SPRY4, STAT4, ARSK, UCMA, NHERF1, DPYSL3, AP1G2, TULP3, ZCCHC17, LRFN3, JAGN1, ATP2C2, RILPL2,
RHCE, TMEM253, TXK, GPR18, SLC49A3, CCZ1B, TAF5, CDC42EP3, PKMYT1, OSBPL3, CKMT1A, CRYAB, USP16, CCKBR, NOS3, MOGAT1, ANKRD13D, MTR, CSNK1G1, CTNNBL1, KDM2A, QPCTL, PKIG, DEGS2, CENPO,
MYL6B, H4C9, IL17RA, CRIPTO, CCT7, RFK, UNKL, TRIM37, SPAG9, CAAP1, HS6ST3, ABCB5, PCDHGA5, MYLK4, PON3, NEU3, SCAMP1, NSL1, CNTN4, PLTP, MAN2B2, MAGEF1
